# GSE120612 6 V 5 ETOPOSIDE HUMAN

Organism: Homo sapiens
Source: Enrichr library RummaGEO DrugPerturbations 2025
Set type: genes differentially expressed after treatment with a drug or compound
Resource: https://rummageo.com/

Up-regulated or higher (1323):
STAG3, KIF5A, SLC25A53, PNOC, KLHL25, MALL, SGPL1, ICE1, FYTTD1, DCTPP1, HELQ, USP11, ALDH18A1, GOLT1A, ETS1, TNFRSF13C, COX15, RAB30, KCTD7, VAPB, SPECC1L, MBNL3, EMD, OGT, JAKMIP2,
PITX1, SAMD4A, CISD1, NLRP14, MAGEA12, PLEKHA1, TGDS, NT5DC1, SPCS3, CCDC144A, APOL3, SIRT1, RABAC1, DDX18, MYBL2, PABPN1, TMT1A, LYRM4, HERPUD1, RNF34, CELF1, ARL14EP, KLHL9, MMAB, ENTPD7,
PDPR, PRDX5, ATP6V0A2, DHX36, SMPDL3B, HMGN4, UBE2D1, FSD1, DDX11, TINF2, RBBP4, CCDC110, MYH10, DIPK2A, FANCA, NAP1L1, HIVEP1, CR2, PLEKHH3, IKZF5, LRIG3, NCOA4, SSR3, TIAM1, BCL7A,
AMZ2, FUZ, THSD7B, IL4R, SPATS2, DPY19L2, ST8SIA1, GNL3L, TUBB2A, PSMG4, HNRNPA0, GTF2A1, NR6A1, PHF19, XBP1, CARHSP1, TUBA1A, ADD3, TRMT6, PDRG1, SLC4A11, RARRES2, ABCF1, PDLIM3, CD48,
CAMLG, ZSCAN16, WBP11, SLC25A25, BPGM, GOT2, DDX50, PIM2, PIK3CA, SOD1, TMEM64, TRAM1, SETD1A, PCOLCE, MANEAL, ESPL1, RTKN2, LPXN, MRPS26, CD1C, DAZL, NOP14, RIPOR2, CABLES1, PMPCB,
ZKSCAN2, CYB5B, WFS1, IFNG, RASAL1, GTPBP4, TM9SF3, ACAA2, DCAF1, PCNA, MRPS33, BLNK, ITPRIPL1, DUSP28, EHD3, ITGB3BP, PRELID3A, HOXB4, DSCC1, PHB2, EIF4EBP2, PCGF5, ID3, BRIP1, PRPS1L1,
NDUFA9, SNTB2, HMGA1, FAM111B, C17orf75, DHRS1, WAPL, LRRC61, GCNT2, H2AZ1, SERF1B, KBTBD6, DNAJC19, PCNT, RAB43, SYVN1, GRID1, PIP5K1A, FRA10AC1, IPMK, WARS1, TASOR2, ZNF260, IGF2BP1, PLCL2,
GDI2, MCMBP, GGA1, SLC4A8, BPHL, SMIM13, AEN, PSIP1, ECI1, SYT12, HCFC1, SELENOK, ATRNL1, SP4, RPL15, CIRBP, UBE2L6, CHAC2, RPL9, UCHL1, GPR19, ZC3H8, GK3, CGN, KDM6A,
GORASP2, TTC9, ZNF460, BCAT1, PIK3IP1, ELL3, TRA2B, SLC9A7, TMEM243, CYP2E1, DFFA, PSMA8, CLDND1, EIF4A3, RNF103, RAB34, YWHAQ, NPM3, SLC41A2, SRSF2, TIMELESS, CD53, ZKSCAN8, CSTF2T, ZNF511,
ST20-MTHFS, HEXD, PSAT1, PRKRA, TXLNG, MCUR1, HRK, TAS1R1, USP14, TBC1D7, ABCB6, S100A9, STAP1, SHLD1, AP3M1, NFE2L3, COG3, IFI16, KLRC4-KLRK1, MYL2, CDCA5, TMEM97, PSME3, SLC30A4, CERS4,
RPS24, ARSG, RAB39B, MTG1, CD2BP2, EIF4G1, HIP1R, MEX3C, AFAP1L2, WNT2, TIMM23, MTMR1, RUBCN, WDR76, IGLL5, SPINT2, GATC, NIBAN3, RFC4, CEP41, KDM5A, TFAM, SOCS1, RBMXL2, BMS1,
SARM1, SPTBN2, PA2G4, DHCR7, DND1, PAX9, RINT1, BLK, CAND1, PFKFB2, TMEM268, JCHAIN, IRS1, CDC25B, TIMCC, RAPH1, MGME1, ADM, NT5DC2, CCDC186, RAD51AP1, PRP4K, CARD11, RCC1, SUV39H2,
BCCIP, DBI, ALOX12B, TFDP1, PRR3, LGMN, LMTK3, SNX15, RANBP1, N4BP3, MTAP, BORCS7, CSF2RB, ZDHHC16, MEGF11, BCL9, NXPH4, EZH1, RIMKLA, SRSF5, GEN1, ANKRD36C, PIK3R3, CD79A, NOPCHAP1,
SDHAF3, SRSF10, LMTK2, TUBA4A, FUNDC1, RND1, AHCY, MAGEF1, ATAT1, RFX5, SLC31A1, LRIG1, FDPS, PDXP, WEE1, BIRC3, TOP6BL, RPL35A, CPEB4, FKBP11, RRP7A, SLC7A7, UTP3, ZNF593, ZNF552,
TFRC, RABGGTB, COMTD1, CAMK4, STXBP1, TRAM2, DNAJC5, LARP4, RHPN2, SELENOT, GCA, TWNK, IRAG2, SQLE, MYD88, IDI1, GNGT2, TSTD1, TMEM33, DCUN1D1, STC2, TRPC1, MAP9, SLC25A4, KCNK12,
TENT4A, SENP5, VTI1A, VHL, DNAJB1, BUB3, GAPDH, DNA2, HIVEP2, SMARCD1, ZMAT3, LRRC23, RASGRP3, RNF43, CCNL1, GNAS, MRPL51, PHLPP2, RPL39L, FIZ1, SPOCK2, CD69, MICB, SCN4A, HINT1,
SC5D, C12orf75, PRR29, NCOR2, R3HCC1L, SREBF2, ST6GAL1, GYG1, SRRM2, MAGOHB, ARHGAP5, POLA2, ZSCAN21, PBRM1, DERL2, SLC35B4, MAPK8IP2, OR13A1, CYP2U1, SCART1, SEC24C, CFAP73, RPL36AL, PPP1R13B, IKZF3,
PRPF19, MYORG, SH3GLB2, NR4A1, DOK7, CMC4, BCL7B, MAP3K9, GRAPL, PLP2, RPL22L1, GPR152, ICAM2, IL17B, RPS6KA5, CDKN2D, CHCHD1, KCTD6, FRMD5, CDCA7L, LCOR, CCDC167, CEP55, DPY19L3, NOP56,
LOC102723407, GDAP1, NAGK, OFD1, EIF3A, RAG2, RC3H2, SET, CHIT1, RAB11FIP2, TRNT1, DHX40, C18orf54, PPP1R11, TMEM18, MVK, DYRK3, DIPK1A, RAN, MAB21L1, DPF1, KPNA5, KBTBD8, SEPTIN6, FKBP5,
CYFIP2, GMNN, SCN3A, XPOT, TNNI1, NAMPT, UGGT2, PKNOX1, FLNA, LYAR, SMIM20, ZNF607, BEND4, PPP1R3E, SKA1, SLC20A1, ANAPC16, CALM1, SEH1L, CIITA, SLC18B1, RFTN1, COQ10A, APH1B, TIMM23B,
ECSIT, RBM17, ZNF142, POLD2, UNC13C, MAPRE2, CHST15, DNAJB9, TMX4, COXFA4L2, HEY2, ACOT13, HNRNPH3, SERPINA2, MKI67, AGO3, PAICS, GNG2, MAP4K2, MORN4, TSLIG1, SYTL2, NUDT5, FADS2, DEF8,
KLHL27, SMAD2, XRCC3, ZNF589, APIP, CD19, TLE6, CCNI2, GINS2, FKBP1A, GDNF, ARL15, MRPL10, GPR173, ADO, PIAS2, MMP9, CHL1, DIMT1, CCNI, FBXL3, TUBA1B, WDR17, ZNF384, HSD17B8,
PPM1K, MEPCE, ANKH, ATP6V1G2, DCAF16, SNRPB, ICAM3, TLL1, PDCD2L, AEBP2, PAK1IP1, PPP1R16B, CTTN, GPR22, TJP2, NOC4L, HAUS5, RAB4B, TESPA1, SGCE, SDR42E1, HID1, MVD, NUP205, POM121C,
GNB3, SFXN2, BORCS8-MEF2B, STAU1, NEDD9, LOXL2, RXYLT1, LIPE, BRAF, DMWD, DPEP3, POF1B, BAZ1B, AMBN, TMUB1, USHBP1, SMIM26, CISD2, NOLC1, NSDHL, PEX5, SLC25A17, GPRC5D, SUGT1, PCDHA6,
PCBP2, SEL1L, PPRC1, ANKLE1, PRRT1B, RAB11FIP4, HLA-DRB1, GPR180, MAT2A, SLC6A16, ESR2, ASCC1, RASL10A, ASZ1, MMP12, POLR1H, C9orf72, SEPTIN1, BLOC1S2, TRIM37, PDAP1, ERH, HLA-DRB4, BTG1, SAE1,
AMZ1, FKRP, TAS2R43, DHX16, TMEM209, SERINC4, ZNF639, RPL17-C18orf32, CPSF4, SHOC2, CRTAC1, COMMD2, WDR19, MYO19, RBM12, ITGA3, USP44, TNRC6A, BNIP3, RRM2, FBXO21, ZRANB1, PEG10, TSLIG3A, SH3D19,
AEBP1, TSEN34, FCRLA, ALDOC, ANP32B, CADM1, FLOT1, CDCA7, BTN3A1, CYP3A5, HFE, SRSF6, PTCD1, LUC7L2, BFSP2, RAB33B, MESD, IRF4, COCH, TMEM160, UCHL3, SLC25A21, DESI2, G3BP1, DERA,
GLYATL1B, OSBPL11, TCF20, ERAP1, NCBP2, TBCCD1, EZH2, RNF168, MLLT6, PRDM11, TCL1A, HNRNPF, THAP9, MICAL3, CYTIP, OTUD5, PRSS2, SLAIN1, MRPS16, AFDN, PUS7L, SOAT2, MCUB, IGL, TBC1D10A,
CLEC2D, EXOG, THAP5, NHLRC1, ARID5B, GLTP, EIF2AK3, PDZD8, VARS2, ABCC5, PSMF1, TIGD4, GABARAPL1, TUBB, TM7SF2, LYRM1, CDKN2B, TRIM39, BICD1, CCDC102A, VAMP2, SLC16A6, NECAP1, APBB2, EXOSC1,
DERL3, JUP, EML5, TNFRSF17, KLC3, CNTNAP1, SLC22A23, ING3, TICAM1, CYP27B1, CORIN, ARL3, PPTC7, BANF1, CSAG1, PRDX2, SMDT1, YPEL1, S100Z, COL10A1, CDC42BPG, CBLL1, AUTS2, PRKRIP1, GOLGA8B,
PSMB2, FAM194C, ATP5IF1, PFN2, DDX23, YBX3, GNA13, DUSP22, RAB3IP, PANK2, AP5S1, ITGBL1, NSUN6, LPCAT3, CBX2, ZFHX3, CDS2, SPRING1, INO80C, E2F2, NADK, LMCD1, NELL1, ORAI2, NOL7,
ANO9, CD52, HLA-DQA1, UCP2, C6orf136, RFK, COL4A3, ZNF655, BTN3A3, SAR1A, TAF9, CTNNAL1, CDK1, ADA, ZNF33B, HLA-DMB, CHCHD7, PI4K2A, ACYP1, SLC25A23, HOXC4, MARCHF9, RALY, ACSS1, CYP39A1,
ORMDL2, ZAP70, RIOK1, TAF4B, FAM234B, ACP6, SPRYD4, HPCA, FHIT, ADIPOR2, SLC25A27, CHST7, SCRN1, DKC1, TDP2, MCM8, MCM7, PHC1, PWWP2A, FCRL1, NOXO1, MAP3K14, AXIN2, TTPAL, SYCE1,
EPB41, SCML2, TRIM61, EIF4H, LIMD2, CENPM, CXADR, HLA-DPA1, ZNF37A, ISOC1, IDH3B, MCRIP1, IDE, ZHX2, TP53, ERG28, UBFD1, SSBP1, KCNAB1, SUPT4H1, RAP2A, TTF2, PPP1R2, RBM26, MRPS18B,
PIGU, HLA-DOB, MSMO1, FAM241A, SERP1, RPS9, C16orf95, AP1AR, STARD7, ZNF775, HAUS1, SENP1, TBXT, SRPRB, NFATC4, EPOP, TMPO, EEF1AKMT4, TUBB3, SPRN, WAC, DBH, DMTF1, ACBD7, FAM167A,
TSPAN33, CPSF6, MPV17L2, PCDH9, SLC1A4, POP7, VAMP1, TENT5C, FGD6, NHEJ1, RASGRP1, MS4A1, PANK3, CPNE5, USP36, PFKM, PABPC1L, SENP2, CFAP251, TSC22D2, TXNL1, ZNF749, MFSD11, EIF5AL1, NPRL2,
ZSCAN18, NLRP7, USP28, ATP6V0E2, DMPK, OCEL1, DPEP2, NEUROG2, NSFL1C, TMEM14C, VWCE, TMEM41A, TLR7, ZBTB25, KRABD3, SPINDOC, EHD1, PRKG2, KCNH8, KCNA6, PITRM1, TREML2, SRSF7, PPA1, PTP4A2,
RAB11A, CDKN2A, C12orf76, GARRE1, NEU3, MTA3, ZNF296, SCD, TMEM132B, HDIP1, FBL, B3GALT2, WRNIP1, FAM81A, SEPHS1, SIPA1L1, HLA-DMA, DVL3, IFI30, C12orf57, OR2D2, CPED1, TOX4, GLYCTK, INSIG1,
LRWD1, BET1, SUN1, DIS3, IGF2BP3, BHLHA15, SLC2A8, DBF4, NDFIP2, KDF1, CNOT11, KLRK1, SNX5, SARS1, SORBS2, NCF1, IL26, TAF6, ATP1A3, EPB41L5, POLE3, LMBR1, CCDC71L, KIAA0040, UBE2D3,
SLC23A1, BTG2, SLC2A6, PGM1, JPT2, SNX25, LCK, RADX, FNDC11, SLC7A5, CBLN3, PCDHA4, AMMECR1, WDR4, CCSER2, ZNF664, SECISBP2, CENPH, EEF1E1, REC8, VEZT, SPTAN1, LEF1, MAGED1, RIMKLB,
HMGCS1, BLOC1S5, TCAF2, DHCR24, ACTR3C, WDR74, CDK2AP2, SSR1, RALGPS1, CELSR3, WDR62, GPAM, DNAJC6, HSPA12A, TLE5, RELL1, TEX9, ZNF714, DOLPP1, VTN, CD79B, EMG1, TAF1D, PARP16, USP53,
CAPN14, STS, CARMIL2, PINX1, GSKIP, KIAA0319, MRPL47, PRDX1, RAVER2, HLA-DRA, NDUFA12, CPXM1, HELLS, KLHL5, CKMT1A, IARS1, MSH6, FNBP1, SERPINB9, CENPK, CCDC136, SRD5A1, NBPF15, CD3E, MLF2,
TJP3, CASP3, ATP2A3, RMI2, MRPS15, MED22, LONRF1, MRPS31, GPER1, RPL28, ELOVL6, ITFG2, NUP153, DDB1, ZNF215, HLA-DOA, KDM4B, ENAM, RMND5B, CEND1, PLEKHB1, OR10A4, CCDC163, SIRAL2, MTFP1,
SNCAIP, AACS, TRIM26, CERS6, EPC1, TBCB, C3orf52, CHAMP1, UBXN2A, FBXO31, MARCHF1, RGMB, MBNL2, MEF2B, UFSP2, SHMT2, SRI, IFNLR1, LSM11, GCSAM, SARDH, TNPO2, EIF2B1, ZNF214, ENPP5,
ZNHIT3, SYNGR3, TRIM22, HLA-DRB3, PGM3, MOGAT3, IGF1R, WDR45, SEC61B, FBXW4, SAC3D1, HMGCR, REL, TAFA5, SLC29A2, MPP3, SNRPB2, NCDN, MZT1, ABT1, DNAJB11, SMARCA5, TUBGCP5, SRFBP1, INO80D,
KANSL2, LRCH3, EEF2, RPL41, ITPR3, SLC7A3, PIGW, CKMT1B, PSMD9, RBM28, PAX5, NLRP4, PRDM4, UGT8, CD27, DICER1, GPT2, GRAP, RNASEH1, ADAM19, SRSF1, PKIA, EIF4A2, CFAP97, DOCK9,
AKR1B1, HS6ST1, GTPBP3, FANCB, OAT, DTNBP1, SLC5A3, ARHGAP24, NUB1, INHBC, HNRNPAB, ELAPOR2, GPR174, KHDRBS3, SOX11, CASP7, CNTNAP4, PHGDH, ACYP2, DGKI, MED10, DNAJC3, SWAP70, NPM1, LOC102724560,
DEK, SCN8A, ZNF608, GTPBP10, SNX22, C1orf122, GPM6A, ZNF827, TIGAR, S1PR2, CHRAC1, CYP51A1, SH2D3A, TMEM38A, STEAP1B, STARD4, CRHBP, ZNF33A, ST3GAL2, METTL9, SNRNP48, RHOH, SEC23A, ARG2, KLF15,
PELI1, TM6SF1, ASAP3, ZNF563, ACY3, NUDT15, YME1L1, UTP14A, GSTP1, ISG20, RTRAF, SEC11C, TRIM47, PDE6B, NIPA1, ZDBF2, VDAC2, TKFC, PARP11, TSPYL2, PAIP2B, SRRT, SFXN1, PCSK5, ZNF581,
KIAA1549L, EPS15, KIF3A, HACD3, COL4A4, PAPSS1, TRMT112, CCNT1, EML6, TPGS2, SERF2, PLCE1, TCP11L1, TAF15, TUBA4B, IPO5, ZNF831, ARL5B, ISX, MCRS1, FFAR1, XKR6, WDCP, SEL1L3, LXN,
SLC38A1, TTR, KLHDC4, RPL19, DMAC2L, CD74, NRM, CSGALNACT2, TRIM5, PPP1R12C, QPCT, YEATS4, SERTAD1, PAWR, MTPN, MACC1, ANKRD26, AZGP1, SAMD8, CHUK, BMP3, CXCR4, RBBP7, ABHD3, PLA2G12A,
IFT80, HSH2D, FAM110A, DDX56, CD2AP, PLEKHG1, ZC2HC1A, PKHD1L1, HMGB2, TRIM74, MPZL3, GTF2H4, MANF, BCL6, DUT, JAK3, MYBPC2, FBXO45, CHMP2B, DDR1, NLRP11, HAPSTR1, FOXO1, ERGIC1, ATF4,
GCHFR, TPI1, KLHL11, WDR97, ATP8A1, COASY, CENPU, BRMS1L, USP5, SOBP, NOL4, CIBAR2, DDX17, RPP21, CCDC117, NSMCE4A, GRB7, NHERF1, QSOX2, GOLGA6L9, SPMIP7, RNF122, ARF5

Down-regulated or lower (975):
APBA2, EPB41L2, RNPEP, BTBD6, GRB10, SATB1, KLF11, SCAMP5, TIMP1, LAMA4, ZMYND12, S1PR3, BHLHE22, SNX20, H2AJ, PTGDS, COL6A1, SLC25A24, ORM1, NKX2-4, SASH1, SMYD3, ZNF684, TXNDC12, RIBC2,
LAPTM5, VDAC3, SLC2A4RG, PLAC8, FURIN, FAT1, ADD2, STAT3, DDX3Y, ZNF75A, ANPEP, TPBG, FUT4, GGT1, ARHGAP26, SLC26A2, C16orf54, HAAO, PCDHAC2, SH3BGRL, GPR55, SIRPA, PHACTR2, HOXA11, KANK1,
NETO2, ATRN, RNF24, PHACTR3, GALP, ACOT11, TSPAN2, DGKZ, ZMYND11, CAP1, ANXA1, SRGAP2C, CST3, THSD7A, PLOD3, F13A1, STK10, CERS6, NOL4L, WDFY1, ST3GAL3, CEP170B, AGPAT2, ANXA5, TRIM25,
RASGRP2, FLII, CCR2, SCUBE1, LRG1, SMIM44, PTPRH, PODXL2, CASP1, TBX18, ACTN1, PIGM, PERP, DDX60, ZNF74, PLXND1, CATSPER1, DKK2, COL4A1, AK4, RAB31, MTARC2, IRAK3, TNFSF14, PSD3,
TGFBR1, ARHGEF10L, NAGA, SH3PXD2A, FLOT2, MAN2B1, TOX2, CHST13, TSPAN5, SNX4, STT3A, GOLGA8N, MAGEB2, LYST, IGFBP2, CORO2A, PIWIL4, KIF1B, TIPE2, USP40, ZBTB38, ITGAV, ADPGK, CAMK1, ATXN1,
RASSF4, RAB29, CHD1L, ALX1, HOXA9, ZFP69, CXCR2, P3H1, COL6A2, QSOX1, TMEM170B, PPIE, ZNF217, DEPDC7, KCNQ4, SLC8A1, CYP2S1, GOLM1, FBN2, SPATS2L, SESN3, PARP8, NKX3-2, CD300LF, NSF,
CSPG4, HEXB, OLIG1, DMRT2, HSD17B4, ANXA6, PPT1, CYRIB, DCPS, CHSY1, ITGB2, SPART, CACNA2D4, DYNLT5, HCLS1, ENGASE, CNIH4, F3, SIRPB1, JAK2, MYCL, ARSD, DPYD, MRC2, C3,
DDOST, TMEM158, CNRIP1, PON2, IFITM2, AK1, SEPTIN3, NENF, PGR, PROS1, VANGL1, SERPINH1, EBF3, LAMP2, ATP2B3, ACCS, SLC2A9, INSR, GAS6, STING1, NSMAF, FNDC10, WDFY2, ANO6, GDPD5,
SELENON, CDYL2, MEF2D, FCGR1A, GLUL, HNRNPLL, CGAS, KLF7, MED8, FBXO6, ITGAX, WLS, SNX9, GPRASP1, RXFP1, H3-7, ALKBH3, DDX60L, PYGL, TLR2, MS4A7, IGF2BP2, HEYL, HNF4G, PRKCD,
ARMCX5, NFYC, ZMPSTE24, TEAD1, CLEC11A, STYXL2, AGXT, ZIC2, ZSWIM6, NREP, UXS1, PNMA6A, GSTM3, SSH3, IMPACT, SLCO1B1, B3GNT5, XAGE1A, SDSL, DAPK1, OCRL, UNC119, ZNF691, CAPZB, SLC40A1,
RPN2, TASL, TEX15, NOMO1, SHANK1, IVD, CYRIA, NLRX1, IFNGR1, UBA7, KCNE3, SEC63, CD63, RNASEL, TRIP12, SDK1, SLC16A3, MFSD2A, RET, NRGN, CCR1, FBXO28, ATP11A, LYPD6, PPIB,
INPP1, RGS12, LCP2, CDA, SHISAL1, ZBTB7B, THAP10, KCTD3, ABCA2, RNASET2, CD4, IPCEF1, GBA1, ANOS1, TIFAB, ATN1, HAL, NKX6-1, SERPINI2, SDC2, HEBP2, MAP3K6, LAPTM4B, IRX3, PSTPIP1,
ITGA5, APBA1, KITLG, ZIC5, MSN, LAMP5, SPI1, POMC, SZT2, SERPINB2, TIMP2, RNASE2, NKD2, LRRC8C, PPCS, GLMP, CA2, CLIC1, AZU1, ZNF260, CAPN2, AAK1, PTPN14, CTSA, MACROH2A1,
DUSP9, PRNP, TMEM59, FCGRT, SNX3, SCCPDH, POGLUT3, SRD5A3, PLK2, FAR2, PARP4, FYB1, PLXNB2, SHOX2, DOK2, NLRP3, BLVRA, FIBCD1, ARMH1, LIMD1, KCNK5, SNX18, SRGN, LGALS12, MEFV,
REEP3, PARP9, GPX7, ATP6V1B2, ZNF704, CDC42EP3, NCSTN, HYAL3, SLFN13, TKTL1, VIT, UNC13B, TUSC1, DUSP7, TRIM44, ATP8B4, EGLN1, CERS1, GSPT2, COTL1, PPIC, KLF4, SEPTIN5, PTPN12, ZSCAN9,
ZNF512B, TLE1, CYTH4, RHOC, SP9, NUDT12, CAMKK1, NEURL1, APOC1, MMP17, UNC13D, PIGY, BAZ1A, MICAL1, LRRCC1, HSPA1A, ALDH4A1, ALDH3B1, IFITM3, AIG1, OTULINL, RAB4A, SLPI, ARHGEF11, HLX,
CD68, CYTH3, PRKCSH, GFI1, ITGA7, CEP15, ABCB10, LIN7A, FAM43A, INF2, SENP6, ZNF239, RPP25, SELENOH, PTPN7, OBSCN, NXN, CTBP2, MYOZ1, LYZ, KCNH8, SPIN2B, CSTA, SLC19A1, ERMAP,
SLC16A5, FSCN1, TSPO, DNM1, PENK, NFE2, TNN, PPIH, ASPNAT, PDE3B, NME4, SFXN3, MS4A3, IL12RB2, CX3CR1, TMSB4X, KDM4A, PTGR1, AHNAK, ZNF518B, FZD9, ST3GAL4, ASS1, CD82, SEZ6L2,
TUBB6, ANKRD63, CRTC3, TGOLN2, TMTC1, IDH2, KYNU, SERPINF1, VCAN, ENO1, GPX1, CCNA1, TPM3, BACE1, PTX3, ENG, GAB2, TRIP6, DSG2, DUSP3, DCAF12L2, TENM3, ZFP36, SH2D4A, PTGES3L,
MOV10, CTSB, COMT, CLSTN1, CTSH, OSBPL5, TRPM2, YBX1, SPIN3, APOC2, ARHGAP32, SETDB1, MS4A4A, CEACAM6, LRP3, FGFR1, VIM, RNF166, RTN4, DHRS9, MMP15, FOXP2, SAMHD1, POU4F2, CTSG,
GIPC3, MICALL2, ERLIN2, B4GALT2, ZNF879, FUCA2, ZNF274, CAV1, SYCP2, RHOBTB1, ATP2B4, S100A8, ZNF649, SKIDA1, FRY, TNS3, STARD8, TYROBP, RTL6, TEP1, FOS, PLPPR3, TRIM58, IL17RA, ITPR1,
ELANE, MNDA, FBXL5, MAPKAPK2, HDAC4, RASSF3, ADGRL3, CCL5, S100A9, SPRY4, HSD11B1, CACNA2D3, OAF, ECH1, OTUD7B, INPP4B, RPS4Y1, ZEB2, RAB13, SPATA20, HOXA13, CD109, PDE7A, ZNF367, DENND3,
PCDHGA5, SLC66A1, SLFN11, TXN2, FES, AIF1, CLSTN2, ARHGEF17, CPM, EEF1A2, PELI2, SPAG6, RNASE12, C11orf21, EPDR1, PKN1, PIP5K1C, CSF3R, GANC, ASAP2, MAGI3, ITM2B, CTNND1, ATP6V0B, INPPL1,
SMAP2, NDUFS2, ABHD16A, ANKRD18A, SLC37A2, EPHX1, B3GALNT2, AREG, B3GNT7, MLKL, NID1, VWDE, MEIOB, APOBR, IL10RB, CYP1B1, PAPLN, DUSP6, PROSER2, ZNF536, MIA3, CHI3L1, TBC1D8, LGALS8, ADGRL2,
PTPRF, NDRG2, RAB7B, TBX1, TXNIP, MYO6, GRAMD1B, TNFRSF1A, P2RX1, LILRB4, S100A6, ETV5, RNF130, CNPY3, PARVB, CMTM3, RAB44, EXT2, PBX3, ARRB1, MYO10, ZNF496, RTL8C, NUCB2, IGF2R,
FUT7, RNF213, CD163L1, SLC45A4, ECM1, SORBS3, VAV3, FAH, LPCAT2, CSDE1, RTL8A, SLC22A15, XK, GSN, DNAAF9, PTGFRN, RREB1, DEFB1, PSTPIP2, S100A4, ZNF629, FOXJ2, CLTCL1, GOLGA8M, ADAMTS2,
NPDC1, CHEK2, KCNN2, PREX1, VASH1, PCDH7, SHE, LTBR, CHST11, ARHGEF40, CTPS1, MYO15B, MFSD1, TDRD7, EPAS1, SOAT1, MS4A14, ZBTB4, RECK, AHRR, FOXJ3, ACADVL, ADGRA2, ARHGAP21, RNF11,
PKDCC, MAN2B2, CRTAP, PECAM1, SLC22A4, SLC10A4, MANBA, TRPM4, SFMBT2, NCAPG, ZMYM4, CD93, MLC1, TENT5A, QPRT, HSPB7, SCMH1, VPS26B, SLC17A5, NEURL1B, TMEM51, HSP90B1, MPP3, PIKFYVE, PPARD,
CGREF1, PLAUR, GPC3, ANXA4, MSRA, ECHDC2, NOMO2, TGM5, FBP1, CCL23, COL8A2, IRF8, SIX2, ARHGEF2, ATL3, PPP1R27, ESYT1, ARHGAP10, DNAJC15, USF1, RUFY4, C1orf21, ACD, SLC38A10, PYURF,
ZNF605, ALPK3, MYL9, EXO5, PABPC4, USH1C, RFX8, ZFP36L2, IL6R, INAVA, CDC42EP1, CPT1A, ADCY9, RNASE3, LILRA2, ZNF223, HOXA10, XRN2, PDIA5, UTY, MYBPH, KIFC3, CITED2, FHIP2B, RENBP,
SLC6A8, ZNF385A, MID2, GLRB, RASAL2, GLO1, XAF1, DMXL2, CARD9, ADAP1, MPO, TCEAL4, PLD3, ATP6AP1, ALDH1L2, SLC75A1, TFEC, COLGALT1, PTPMT1, GAS7, DNAJC5, CTSD, FKBP9, CD276, TCHH,
KDM5B, S100A11, LAIR1, RNASEH1, ZNF222, PRLR, PDZD7, RXRA, CD36, NCF2, ZFY, CRAT, NFRKB, PLIN2, ADGRG6, ZNF469, PRKCB, ROBO1, GATM, NCAPD3, CES1, WWC2, TMTC2, NRDC, LGALS1,
PRRT4, TRHDE, FTL, GOLGA8R, PARVG, APP, MT1E, KBTBD11, HSD17B11, ARRDC4, VSIR, FOXL2, GRIN2D, TGFBI, CD44, CNTNAP3C, MRAS, PGAP4, ADAM15, CYBB, RHOU, WDR35, HNMT, ARPC4-TTLL3, NEK6,
NAP1L3, ARMCX1, SRGAP2B, CTNNA1, TEAD4, PLA2G4A, ANXA8L1, CPNE8, NAPRT, RYK, BARX1, AMOTL1, MMP14, IQCE, OTX1, LRRC75B, PDLIM7, CDC50A, SCARB2, NMI, PDGFC, PCDHB6, BHLHE40, KIF17, MAN2A2,
FNDC3B, SFRP1, TIMP3, ADAMTS15, RLF, TMEM121B, TBX3, ADGRA3, MARVELD1, ESYT2, P2RY6, LONRF3, ZNF841, GLYAT, LMNA, FCER1G, BATF, VAMP8, AGPAT4, TREM2, SLC1A3, CSF1R, CAMKV, PGAP1, UNC5C,
PKIB, PRKD2, ONECUT2, LHX2, CTDSPL, HSPB1, EMB, MRTFA, TNFRSF1B, LRPPRC, LRP5, ST3GAL1, FOXD1, CPE, ASIC1, NHSL2, NRIP1, ATG7, KCNAB2, PHLDB1, APLP2, DMRTA2, ZYX, DOCK5, TET2,
PNCK, CDC42SE1, BEX2, NCAM2, PVR, GLB1, NCKAP1L, TSHZ3, PLEKHB2, CPAP, MYO1F, PTPDC1, ROBO3, EMILIN2, KCNMB1, TSPYL5, CD33, PARVA, NRROS, SIGLEC12, H1-0, PRICKLE1, IQGAP3, COL9A2, IRF5,
RALB, HCK, ERP29, PCDHB8, HIPK3, RUNX2, THBD, ZNF521, ZNF141, HLA-DRB5, ZNF697, LOXHD1, TRIT1, AKT3, BMAL1, ATP8B2, AMIGO2, SYNJ2, PLD4, NIBAN1, TRPC5OS, ZBTB47, VAT1, TCF12, ARHGEF16,
KDM5D, TTYH3, GNAQ, CTSL, IRF2BP2, MGST3, UAP1L1, IL13RA1, MVB12B, ARPC5, PARD3, GNS, CELF2, PCDHB5, IGFBP7, ITM2C, RUSC2, PTPRJ, TMEM216, BMP8B, DIAPH2, CD99, PLCB2, MS4A6A, LGALS9

Study: GSE120612
